Gene list: A549 SRT2104 100NM 24H
Species: Homo sapiens
Database: Enrichr library Sciplex Drug Perturbation Signatures 2025
Set type: genes differentially expressed after treatment with a drug or compound
Resource: https://jaspar.elixir.no/

Up-regulated or higher (500):
TBC1D16, DNA2, UBE2R2, SENP1, TPD52L1, ATXN2L, DCAKD, MRPS25, MCM7, S100A6, ECT2, STAU2, DGAT1, CSDE1, GIT1, SLC25A1, ST3GAL2, NR3C1, CD151, CHKA, PPP6R2, KTN1, SNF8, ST6GAL2, CCNYL1,
SLIT3, MAP2K2, ETV4, MAP3K5, CLIP2, CUEDC1, IER3, CRK, STT3B, GAPDH, PHKA1, CHD6, CALM1, SIK3, MAP3K2, EPC1, KMT2D, PSMC4, UBR5, PITPNC1, ABL2, SLC6A6, TULP4, BAZ2B, CFH,
DNAJB12, ARHGEF11, ATRX, TEAD1, EXOC4, CENPF, ADNP, ATXN10, RSF1, ZNF331, PHB2, IGFBP4, MARK2, DAG1, CLIP1, CYRIB, SMAD3, PDE4B, RPS7, ABCC2, PARD6B, SSH2, FRMD3, DCLK2, MPDU1,
TOR1AIP2, WWOX, SNX17, PSMF1, CDC42EP3, PHF3, SYT1, DNAJC3, CAPNS1, RPL37, WNT7B, SCAF1, ARHGAP32, UBE2K, TAX1BP1, NUP160, MYEOV, RC3H1, TNFAIP8, SOCS4, MGST3, USP9X, TM9SF3, KIF24, NSMCE2,
CCND3, PDIA6, HS6ST1, ACLY, VPS53, RPLP1, KANK1, SMARCC2, JAK1, MAP3K21, BRIP1, RNASEK, AGR2, CLPTM1, MAPK1IP1L, JUP, PKM, RABEP2, FANCI, ATG9A, HMGA2, S100A10, WDHD1, RRP7A, PTMS,
VPS13B, ITGAV, CARMIL1, SKA2, ZNF217, PTPN4, PPA2, NR6A1, CDK6, CBL, COPB1, SEPTIN7, MED12, RPS23, CAPN2, TBC1D9, PLD5, ARID4B, YWHAB, RPLP2, PRKCE, MISP, EEF1D, ATAD2, FIGN,
GCN1, NQO1, COL18A1, SUMF2, SUZ12, RTN4, APRT, CHTF8, SARAF, NAP1L4, KIF1C, GOLGA3, AHNAK2, ZFAND3, PDSS2, FAM222B, SLC2A3, AKR1B10, NDUFA1, VGLL4, TRIM26, CPEB4, ZBED4, SLC1A5, MYDGF,
JAKMIP3, PRPF6, HELLS, TTLL10, TMED3, RERE, NPTN, KCMF1, PHTF2, GANAB, VKORC1L1, SMC4, ATL2, RPS5, EIF5, SCMH1, REL, LRRC23, EIF3I, CLSTN1, SULF2, ALDH1A1, ARHGAP18, MAP2K5, PRKDC,
BORCS5, PLPP1, GAA, RPL39, HECTD1, ACAP2, BTN3A3, MIA2, BSG, EDEM2, RBM47, B4GALT5, NARS1, RPRD2, FLNA, HACD2, FRMD8, DNASE2, SKIC3, PPP1R12A, UIMC1, SMG7, TPI1, SSRP1, FOXM1,
SNRPB, ELF3, USP37, RRM1, GCLC, LMNA, BMPR2, TGFBRAP1, CPPED1, PITRM1, SPC24, TRIB3, KATNBL1, DCAF10, RABGAP1, ALDH3A1, LRP5, NCK1, FBXO34, FAM114A1, DNM3, NFATC2IP, REV3L, MCM3AP, DMXL2,
NUSAP1, NPRL3, BRCC3, HDGF, EMP2, IPO9, PTDSS1, MPHOSPH9, LOC112694756, FDFT1, EIF3D, OSBPL10, SHLD2, COA1, DIPK1A, NTAQ1, TNPO1, CBX5, DYNC2I1, NETO2, SOS2, MDN1, EXT2, WAPL, BASP1,
MUSK, COMMD1, NRCAM, EFTUD2, IDE, CTSB, PRKAR2A, PTPRS, PPP4R3A, DDB2, CHD1, STAT1, CENPB, CRTAP, RBM12B, SPIRE1, TBX18, RNF111, AMIGO2, KDELR1, TEAD4, RPS19, SETD5, DENND5B, GGA2,
SPAST, CHUK, TMBIM6, AKR1C1, CALR, CCDC142, GGNBP2, EDF1, SLC25A43, KDM4C, ANKRD17, MKI67, TPM2, SLC4A2, DIS3L2, DENND1A, SLC20A2, PARD3, DGKD, SCAMP3, ZNF609, AKR1C3, ITM2B, COPE, PRIM2,
MBTPS1, MED13, MRPL20, STAT6, MAML2, NDUFS1, MMS22L, GCLM, PPM1G, SLC7A5, SETX, RABEP1, RDH11, CORO1C, PRRC2C, RBL1, WDFY1, KRT81, ANXA1, TAGLN2, COPA, ALCAM, CNOT1, GPX2, PRRC2B,
CPNE1, KRT18, PANK2, MICAL3, TRAM1, DCTN1, OSBPL9, PTBP2, PIK3C2A, ANP32A, AUP1, TAOK2, MEIS2, ACSS2, PTGES2, AFG2A, NPEPPS, ZNF791, COA3, WNK1, AP2A2, PDXK, CTPS1, RTN3, LYN,
CORO1B, ZNF367, RPS8, PCNX1, PSMA7, CTBP2, SQLE, STXBP1, DHCR24, TRIM24, GPAA1, AFAP1, DNAJC7, ITGA3, MARCHF5, FASN, RPUSD3, CAPN1, MYO5C, TTC19, FAT1, MTCL2, KIAA1549, BKGD, HP1BP3,
PLD3, HMGCS1, LRP10, NRF1, ATP2B4, NHERF1, PFN1, CCT7, SCD, ELOVL6, ACTN4, PHGDH, CPLX2, PPP2R1A, RNF43, ZMYND8, KIF13B, KRT8, TTC9C, XPO5, RNASEH1, KIF21A, FADS2, RPN1, COX8A,
CALCOCO2, YARS2, TUBA1B, PDE7B, TSNAX, TACC1, ATAD5, RAD18, LASP1, GPC6, GOLGA1, PACSIN2, NHSL1, TSEN2, CNTLN, QSOX1, GPBP1, CEMIP2, DHCR7, CHCHD2, LDHA, GULP1, S100A4, SP100, ENO1,
KANK2, SIPA1L3, IQGAP3, HUWE1, UBL4A, NRP1, CADPS2, DIAPH1, P3H4, ESR1, ZNFX1, GNPTAB, COBL, EDARADD, PPP1R12B, RPS12, FARP1, ZFAND6, CD24, ETF1, MSL2, GNAS, MPG, NT5C2, FTO,
MTFMT, UBE2D3, TOP3A, GNAQ, ROCK2, AKR1B1, CAMK2N1, TERF2, TMEM184C, ACADVL, DEK, MTA1, HACD3, BMPR1A, VASP, C2CD3, HSPB1, CLTC, SNRPA, EIF4G3, GALNT15, VAV3, UGDH, TKT, CCT3

Down-regulated or lower (500):
HCFC1, ADGRV1, PIP5K1A, LRRFIP1, ERC2, RMND5A, SCFD2, ARHGAP17, CNOT4, SUCLG2, SHLD1, TAOK3, NFIA, GABPB1, SSH1, RCC1L, TGFBI, DLGAP3, BHLHE40, MAVS, KHSRP, ELK4, PDE8A, RORA, ASPH,
NIPBL, DNAJC11, CLMN, FN1, SNX8, ABCC3, TMOD3, MSRB3, RPS27L, MYO9A, ADAM9, FKBP5, CBFA2T2, ZFP64, GCFC2, UBE2O, CRIM1, AHNAK, LANCL1, PALLD, SMIM14, GOLGA2, SLK, FHIT, TCP1,
RPL18, DNAAF9, NRG1, RPL32, ADAM10, UBE2D2, NCOA1, HGD, MYADM, TLK1, TET3, SRPK2, SLC45A4, ATP9A, UBE2G1, NUP107, SLC39A11, DPY19L1, ACOT7, ARHGAP42, SH3KBP1, ZNF827, CYB5B, MRTFA, RBM6,
TNRC6B, SH3RF1, VCAN, CRACD, ESYT2, UTP20, TFPI, CDR2, CDC42BPB, FNDC3B, FGA, SEPTIN6, SRBD1, DNM2, NBEAL1, HIP1, SLC35F3, SLC38A10, INPP4B, MAPKAP1, GATAD2B, CACNA2D1, RAPH1, COX7A2, CDC25C,
RNF213, TGIF1, STRN, GLIS3, OSTC, UBA2, IGFBP3, MDM2, BOD1L1, RPS14, TUBA1C, PDE4D, SCAMP1, ADGRG6, WDR43, KANSL1, NBPF15, SRRM2, COL27A1, CNTNAP3B, PCNA, SEC14L1, PMM2, GPCPD1, PDE10A,
ARHGEF28, ZCCHC7, LARP4B, FUT8, LLGL2, DDX3X, MAPK6, LCLAT1, ZNF146, MYH10, STK17A, IMMP2L, TPM4, GOSR1, IRS2, ZSWIM6, ZMYM2, SREBF1, MAGI2, TAPBP, KMT2C, DENND5A, APP, RESF1, ADAR,
SERPINA2, ST3GAL3, UBXN4, NFAT5, CLU, TTC17, IREB2, EIF5B, SEC31A, SLC12A2, PPP3CB, THSD7A, ARL15, OLA1, SLMAP, RASSF3, KEAP1, XRCC5, ARF4, SCN9A, GXYLT1, KBTBD2, UBC, DCAF12, AKT3,
PRPF8, EHBP1, BMERB1, LUZP1, TXNRD1, KPNA6, SIN3A, ZNF33A, STYXL1, KYNU, EFL1, RPL19, RPL23, RNF103-CHMP3, BCAS3, CDC42BPA, AK8, RPS6, PHACTR2, SLC38A2, STIM1, SGO2, SND1, SUPT6H, DMXL1,
MAP4K5, TASP1, DPY19L3, CDK17, SMAD2, FKBP15, PTGR1, ZEB1, MLPH, RNF19A, GFPT1, ATP2A2, VPS35, RAB2A, RSRC1, PCDH9, MKLN1, RPTOR, NCOA7, SLC35B4, BICC1, RDX, PCNX2, SMYD3, PTPRK,
PCNX4, SGMS1, PLEKHH2, MTUS1, TAOK1, GOLGA4, VIRMA, HNRNPU, GLE1, FGD6, FGFR1, THOC2, ARHGAP26, PTK2, ZNF518A, TBC1D8, BRAF, EPS8, CEACAM6, USP3, RASAL2, YWHAE, PLEKHA5, KSR1, AEBP2,
ZNF644, RBM10, USP34, ZZEF1, RPS9, LPGAT1, RAB10, FUBP3, NEK9, PDE3A, TAF2, HJURP, PUM2, SEC22A, USP48, ZNF148, ARL8B, PON2, RBM20, R3HDM2, DHX32, ARHGAP12, AKAP12, SPAG9, ARF1,
MORF4L2, SKIL, SCAMP2, TSC22D1, PTPRJ, U2SURP, RPL15, DENND4A, CEP192, NAP1L1, PLA2G4A, ERCC6L2, NOP53, PCED1B, LGSN, PDIA4, HSP90B1, B4GALT4, PBRM1, FAF1, AKR1A1, TNFRSF10B, HLTF, RIN2, PHC3,
PTPRM, ANKH, PSD3, FOSL1, CEP112, GPHN, ERC1, NOL11, PPP1R21, PTPN12, VPS8, ADD3, RPL12, LONP2, NUMB, UQCC1, CAMK2D, MYO18A, RAD51B, ZBTB20, IGSF11, DCDC2, MITF, SMARCC1, MAP1B,
NUP93, AXL, SEC11A, RPLP0, ATXN3, RFX7, ANXA7, TCERG1, ATRN, BAX, GRAMD1A, SPECC1, MGLL, GBE1, SMG1, RANBP17, ANK3, DCTN2, CSNK2A2, CP, NBEA, ARIH1, AMOTL1, CSTPP1, TNRC18,
TRA2A, SH3RF2, NCOA2, MYO1E, LITAF, CACNA1D, GIGYF2, RPL11, EVA1C, TMEM65, IQGAP1, CNTN1, MAGI3, BMPR1B, CSGALNACT1, PTPN2, KCNT2, SRSF10, VPS41, AK3, MUC5AC, RBM3, EXT1, HERC1, PHLDB2,
DIAPH2, RBM33, CYP4F11, YWHAQ, FAM193B, EFNA5, RGS17, MCU, NUP98, SSR1, CTNNB1, ERICH1, TPT1, R3HDM1, SLC4A7, ACTG1, MLLT3, ANKRD27, CA12, INO80D, CFLAR, NPAS2, UBR1, SMAD6, XPO6,
ALDH2, DSCAM, MAP4K4, URI1, AK1, YME1L1, SMURF2, RNF149, GSK3B, AUTS2, MYO1B, GKAP1, ZDHHC17, MEF2A, ZNF280D, DYM, ZNF566, PHIP, GTF3C2, KDM3B, PCDHB16, UBE3C, EML4, GDI2, IARS1,
STAM2, DNM1, WWP1, FAM107B, DNAJC5, CTDSP1, CEP83, PPP6R3, ENOSF1, SUFU, RPL38, THSD4, CCM2, NTN4, PIK3CB, MAP3K7, GLG1, KLHL5, CYP24A1, CHD9, MYO1D, POC1B, GRB2, MUC5B, MRNIP,
TFDP2, HERC4, NF1, IGF1R, DST, CLTA, AGFG1, DSCAML1, SLC22A3, RBPMS, CDC27, GON4L, CDS2, NEDD4, ABCC1, PRKD2, PAFAH1B1, ELL2, RPL6, TAF1, ABI1, ANKS1A, UBQLN1, HECTD4, KLF6,
CNKSR3, UBE2E2, FOXJ3, PAPPA, TANC2, GNB1, FOXK1, LIMCH1, USF2, RPL28, RHPN2, GPATCH8, RHEB, PLCH1, HDAC8, ENSA, NRIP1, CDC123, STAT3, VDAC2, TRIM44, ALS2, FBXW4, PGAP1, CYSTM1
